Organism: Homo sapiens
Source: CM4AI KOLF21J CRISPRi Gene Perturbation Atlas, Harmonizome

Up-regulated genes (275):
ABHD14A, ACRBP, ACTL7A, ACTL8, ADAD2, ADAM20, ADAM23, ADRA1B, AKR1B15, AKR1C8, ANGPTL5, ANKRD30A, ANKRD55, AQP6, AQP8, ASAH2, ASCL5, ASPA, ASTL, ATP5ME, B4GALNT2, BAHCC1, BSX, BTBD19, C11orf42,
C1orf162, CACNG3, CATSPERZ, CAVIN2, CBX8, CCDC198, CCDC27, CCDC51, CCDC87, CD5L, CDH17, CDKN2A, CENPM, CFAP157, CFI, CHRNA6, CHST2, CHST5, CIDEA, CLDN34, CNTF, CORO6, CPLX4, CRYBB2, CSTL1,
CXCL13, CXCR2, CYP2E1, CYP4B1, DCAF16, DEFB131B, DEFB134, DGCR6, DIO3, DIRAS3, DNAH2, DQX1, DXO, ECM1, EDN3, ENTPD3, ENTPD8, EP300, EPB41L4A, ERVV-2, FAM181B, FAM246C, FBP2, FBXO36, FCAR,
FGF6, FLRT3, FMR1NB, GALNT15, GARIN6, GBP6, GCSAM, GFAP, GIMAP4, GJB3, GJB5, GOLGA8K, GPATCH2, GPR33, GRAP, GRAP2, GREM1, GSTM5, GTF2IRD1, GTF3C6, HAL, HDAC7, HELT, HES3, HHEX,
HK3, HLA-DOB, HMMR, HSPA12A, HTR3C, HTR3E, HTR4, IGFL3, IL12RB1, IL2RG, IL33, IRF7, ITGA1, ITIH2, KCNG4, KHDC1L, KIAA1210, KLK12, KRTAP13-4, LAMTOR1, LCA5L, LDHC, LEP, LGSN, LHFPL7,
LIMCH1, LOC124903233, LRG1, LRIT1, LY6K, MAFK, MAGEA12, MANBAL, MAP3K19, MATN1, MEI1, MFSD2B, MLC1, MMP12, MOGAT3, MPP4, MR1, MUC20, MYBPHL, MYRF, NACA2, NAPSA, NCBP2AS2, NCR3, NDUFV2,
NGB, NIM1K, NKPD1, NKX2-4, NRROS, NT5C1A, NTSR2, NUDCD3, NUTM2A, NWD1, NWD2, NYX, OCSTAMP, OR5A1, OR6M1, OR9H1, OSGIN1, OSTC, OXA1L, PAPOLB, PAX8, PCDH12, PCDHB4, PCDHGA4, PDHA1,
PGAM5, PKD1, PLA2G10, PLIN4, PLN, PLVAP, POLR3K, POTEF, POU2AF1, PPEF2, PPFIBP2, PPM1D, PPP2R1A, PROP1, PRR4, PTH1R, PTPN7, PTPRC, PUDP, PUS3, PWP2, PXT1, QRFP, RAB6C, RASD1,
RBP4, RDH16, REV3L, REXO1, RGPD3, RGS8, RNF148, RNF220, ROPN1, RPEL1, RPL37A, RTL9, RTN4IP1, SAMD15, SAMD5, SCML4, SCOC, SEPTIN14, SETSIP, SH2D7, SHISAL2A, SKP2, SLAMF1, SLC12A3, SLC39A2,
SLFN11, SMAD4, SMIM22, SMIM31, SMPD1, SPACA3, SPATA4, SPATS1, SPDYC, SPDYE6, SPINK9, SPOCK2, SRSF8, SYT5, TBC1D15, TDRD6, TDRD9, TECR, TGFB1I1, TGM4, THG1L, TIGIT, TM4SF1, TMC2, TMEM132C,
TMPRSS11D, TMPRSS15, TNFRSF9, TNIP3, TOM1, TOR4A, TRPM8, TSKS, TUBB8B, TYR, UBA52, UBE2J2, UBE3A, UPK3BL2, URB1, VCAM1, VRK2, WDR48, WHR1, WNT11, WNT8B, ZAR1, ZC3H11B, ZC4H2, ZNF626

Silenced gene: MZF1
